Organism: Homo sapiens
Source: Harmonizome dataset LINCS L1000 CMAP Signatures of Differentially Expressed Genes for Small Molecules
Set type: small molecule perturbation
Association: gene-small molecule associations by differential expression of gene following small molecule perturbation
Measurement: gene expression by L1000 assay

Increased expression (49):
1060P11.3 ABCC3 ABHD4 ADM AKR1B10 AKR1C1 AKR1C2 ALDH3A1 CBR3 CD44 CDA CTSL CYP1B1 DKK1 DUSP4 EPAS1 FN1 FOSL1 FTH1 G6PD GADD45A GCLM GNAS GULP1 HMOX1
IDS IFRD1 IGF2BP3 IRS2 MAFG ME1 MIR22HG NIBAN1 NQO1 PDGFA PIR RALB RAP1GAP RBMS1 S100A7 S100P SERPINB5 SLC2A1 SLC7A11 SQSTM1 TBC1D8 TRIM16 TUBA4A TXNRD1

Decreased expression (56):
- POLE2 (DNA polymerase epsilon 2, accessory subunit)
- ABLIM1 (actin binding LIM protein 1)
- PCLAF (PCNA clamp associated factor)
- NEMP1 (nuclear envelope integral membrane protein 1)
- CXCL14 (C-X-C motif chemokine ligand 14)
- MCTP1 (multiple C2 and transmembrane domain containing 1)
- SLC4A4 (solute carrier family 4 member 4)
- CHEK2 (checkpoint kinase 2)
- GINS1 (GINS complex subunit 1)
- BIRC5 (baculoviral IAP repeat containing 5)
- LGR5 (leucine rich repeat containing G protein-coupled receptor 5)
- PLS1 (plastin 1)
- KIF20A (kinesin family member 20A)
- ISOC1 (isochorismatase domain containing 1)
- HMGB2 (high mobility group box 2)
- DLGAP5 (DLG associated protein 5)
- ELOVL6 (ELOVL fatty acid elongase 6)
- TBC1D31 (TBC1 domain family member 31)
- KCTD12 (potassium channel tetramerization domain containing 12)
- NUP107 (nucleoporin 107)
- VCAN (versican)
- STMN1 (stathmin 1)
- GLUL (glutamate-ammonia ligase)
- CCNA2 (cyclin A2)
- CFI (complement factor I)
- SERPINA1 (serpin family A member 1)
- CDK1 (cyclin dependent kinase 1)
- MYB (MYB proto-oncogene, transcription factor)
- PRSS23 (serine protease 23)
- RARRES2 (retinoic acid receptor responder 2)
- PPIC (peptidylprolyl isomerase C)
- H4C3 (H4 clustered histone 3)
- ADH1B (alcohol dehydrogenase 1B (class I), beta polypeptide)
- SPDEF (SAM pointed domain containing ETS transcription factor)
- NAT1 (N-acetyltransferase 1)
- MAD2L1 (mitotic arrest deficient 2 like 1)
- ASCL1 (achaete-scute family bHLH transcription factor 1)
- TFPI2 (tissue factor pathway inhibitor 2)
- CCNF (cyclin F)
- HOXC6 (homeobox C6)
- RFC2 (replication factor C subunit 2)
- ESR1 (estrogen receptor 1)
- TOP2A (DNA topoisomerase II alpha)
- MUC1 (mucin 1, cell surface associated)
- SPON1 (spondin 1)
- IGL (immunoglobulin lambda locus)
- CD200 (CD200 molecule)
- DPYSL2 (dihydropyrimidinase like 2)
- HOXC4 (homeobox C4)
- PAFAH1B3 (platelet activating factor acetylhydrolase 1b catalytic subunit 3)
- TMPO (thymopoietin)
- EVL (Enah/Vasp-like)
- PRKAR2B (protein kinase cAMP-dependent type II regulatory subunit beta)
- EFEMP1 (EGF-like fibulin extracellular matrix protein 1)
- PBK (PDZ binding kinase)
- TFF3 (trefoil factor 3)

Gene set: BRD-A83124583_-666_MCF7_24.0_h_10.0_um
